Organism: Homo sapiens
Source: Harmonizome dataset Tahoe Therapeutics Tahoe 100M Perturbation Atlas
Set type: drug perturbation
Association: gene-drug perturbation associations by differential expression of gene following drug perturbation
Measurement: gene expression by RNA-seq

Increased expression (100):
CADM2, SLIT2, TOX, PCDH11X, GRID2, ADAMTS6, SHROOM3, CDH18, LRBA, EFNA5, ACTR3, PGAP1, RNF145, SPRED2, CSNK1G3, NUP58, RNF130, SEMA3D, RUNX1, TENM2, OSMR, DNMBP, USP3, HHIP, CHRM3,
MLLT3, ADGRG6, PPP3R1, MDM2, DHX15, NCEH1, CASK, PALS2, TUSC3, SLF1, HELB, LRRTM4, RAB6A, EGR1, PRKRIP1, SEMA3A, NAMPT, CCNL1, RPS6KA3, ATN1, NAV2, IQCB1, SPCS3, MBTPS2, TJP1,
ECT2, SMARCA1, YWHAQ, NEGR1, ZNF141, ELAPOR2, SLC7A1, KCNH7, TMEM117, WRN, SLC30A7, DCUN1D3, SLC44A1, BUB1B, CCDC7, AK1, XPNPEP1, HIBADH, NUP54, PDLIM5, DPY19L3, VRK2, SMYD2, DCTN4, UTRN,
PRKAR2B, MAT2A, ERCC8, SLC36A4, CUL2, MTSS1, TSC22D2, ZFAND6, F3, CRKL, PLSCR1, DDX18, VEGFC, ZNF10, ACO2, GCLM, PHLPP1, CTTNBP2NL, LRRC8B, CLASP2, SYN2, NDRG1, PGAM4, SCN9A, DYNC1LI1

Decreased expression (100):
GAPDH, UBC, NEBL, HSP90AA1, ENO1, HSP90AB1, EEF2, CTNNA2, HSP90B1, ZNF608, PTMA, TENM3, RPS27A, TMSB10, ACTG1, LDHA, RPS8, RERE, SOX4, RPL23, GBE1, SCD, STAT1, HNRNPA2B1, DSCAM,
SRRM2, ATP11A, EIF4G3, JUN, DENND1A, RPL37A, GNAS, ARHGAP32, PABPC1, RPL11, EIF2AK2, RPL26, WSB1, VMP1, P4HA1, RPS21, NAP1L1, SET, GJA1, RPS6, UBR5, CENPF, RPS12, RAD51B, RPS3,
AGAP1, SPDYA, NFIA, DNAJC5, RIGI, HSPD1, BPTF, LOC112694756, NPM1, RBM25, B2M, FUS, SMARCC1, PCBP2, RCC1, SMYD3, RPS5, PDE4D, FMNL2, TAF15, RPL5, RPL31, KTN1, PRICKLE1, SERBP1,
ARL6IP1, RPS4X, ZNF638, USP34, SFPQ, NR2F1, RPS24, MKI67, NFAT5, TOP2A, RPLP2, RPL28, DNAJA1, NIPBL, RPS11, IFI6, RBFOX2, TRIO, CANX, NSD2, NCOR1, RPL7A, RPL19, RPL13A, ERBB4

Set: Clobetasol propionate_C-33 A
Clobetasol propionate perturbation in C-33 A cell line (Tahoe Therapeutics)
